Screen: Cell-essential genes in TOV-21G
Species: Homo sapiens
Database: BioGRID ORCS
Description: Genes with a Scaled Bayesian Factor (BF) greater than 0 were identified as fitness genes (hits) for this cell line in this CRISPR screen. The modified BAGEL analysis computed gene-level BFs by the sgRNAs by averaging them instead of summing them. A 5% FDR threshold was used.
Cells: TOV-21G (Ovarian Cancer Cell Line)
Setup: Timecourse, 14 Days
Phenotype: cell proliferation
Library: Human CRISPR Library v.1.1 (CRISPRn, knockout, Cas9)
Format: Pool, negative selection
Genes scored: 17995
Analysis: BAGEL
Hit criterion: Score.1 (Bayes Factor) > 0.0
Study: Behan FM (2019), PMID 30971826

Hits (1213):
TBC1D3F RPS14 SPDL1 UBE2I ACTR10 RPLP1 PUF60 MAK16 SF1 CDC27 CDC7 PSMA7 RUVBL2 CKAP5 SF3A3 HEATR1 HMGCS1 HNRNPK POLR2A PRELID3B RPA3 SNRPD1 RRS1 DARS1 CPSF3
ABCE1 TINF2 WDR18 DAD1 DDX54 PHB1 WDR33 YARS1 YBX1 PLK1 SRSF3 SNRPG SNRPE SNRPD3 RSL24D1 RRM1 RPS7 RPS4X RPS3 RPS28 RPS23 RPS20 RPS19 RPS15A RPS15
RPS12 RPS11 RPL7 RPL37A RPL34 RPL32 RPL31 RPL27A RPL26 RPL21 RPL17 RPL15 RPL13 RPL12 RGPD6 RAN PSMA6 PSMA3 POLR2K PHF5A PHB2 NPIPA5 NOP58 SNU13 NARS1
H2BC15 GSPT1 EIF3F DBR1 SPOUT1 BCL2L2-PABPN1 AURKB ATP6V0C YRDC WDR43 VCY USP17L5 UBTF UBL5 UBA52 POLR1F TERF1 RPL19 H2BC7 RPL36A PRPF19 RPS5 SRP19 ERH KIF23
RPL23 BIRC5 EIF1AX LAS1L ARIH1 PCNA RPLP2 SF3B5 SF3B3 DHDDS RPS27A SARS1 PRMT1 DTL LSM3 RCC1 SOD2 PSMB3 POLR2F FAU GMPS THOC2 POLD1 POLR2B RPL30
RPL18A RPS21 RCL1 IARS1 WEE1 GTF2E1 ISG20L2 DKC1 LONP1 OGT SUPT16H FAM86B1 DYNC1I2 DDX49 POLR3B CCNK POLR2C PSMA2 LSM5 RANGAP1 MOCS3 GINS1 PAK1IP1 GMPPB PSMB4
BRD2 KIF18A TAF6 NOP56 ATP6V1A HSPA9 ALG2 PRAMEF6 CSE1L GTPBP4 ESPL1 NAA20 SMU1 PSMD12 TCP1 EEF1A1 FERMT2 CCT4 PRPF38A MCM7 USP7 DTYMK ELP1 PPIL2 ALDOA
RACK1 POLR3A TRMT112 RPL8 COPB2 ORC6 SNRPF ACTR2 PPAN NIP7 ZBTB35 SPC25 TIMM9 RRN3 PLK4 RPL10A PSMB6 NAA50 ARL2 POP5 PSMG4 SBDS KIF11 HNRNPL SS18L2
POLR2G NIFK EIF3D ABCB7 NSF RBMX SAE1 SACM1L EIF6 RPL3 CDK1 ANAPC10 NEDD8 DYNLRB1 SPC24 LIAS ATP6V0D1 CARS1 INTS11 GTF2A2 CNOT3 LCE1E SUPT6H XRCC6 TIMM22
PRELID1 GPX4 RPS8 CSNK1A1 RPL13A CTDP1 NOP16 TSLIG1 U2AF2 COPS5 CCNH SUPT5H RPS16 RPL11 WDR75 MDN1 RPA2 FARSB TP53RK WRN GTF2E2 PSMC4 TOP2A ERCC3 TSR2
RBBP4 EPRS1 NAA38 SNRPA1 YJU2 HSPA8 PSMD2 GPN2 SRSF2 MCM2 BOP1 SART3 CDC16 LTO1 GINS2 RPL36 UFD1 CDK9 SSU72 METTL16 TOP3A UPF2 NCBP1 ECD CEBPZ
ACTL6A CDC20 RPL23A MRTO4 EIF2B4 MFAP1 MARS1 RPAP1 VMP1 RPL5 POLR3H EIF4A1 PAM16 KAT8 TBCB ELP5 EXOSC4 DCLRE1B GUK1 TTC27 PELO ALG1 SMC4 MAD2L1 NUS1
VCP CENPE PPA1 NAT10 KIN UBE2D3 COPB1 TOPBP1 SF3B4 XAB2 SRP54 NOL6 CRNKL1 RSL1D1 KRTAP5-10 PWP2 CDC23 POLR3K UPF1 RPP38 NUCLEOLIN RPL6 SRSF1 PCYT1A SNAPC5
NUP155 NUTF2 WDR77 LSM2 MCM5 PKMYT1 RPS13 NCBP2 BRIX1 ELP6 GTF3C2 SCGB1C1 PSMC3 EIF2B3 PPP4C NPAT UTP20 PPWD1 MAGOH CTU1 PMF1 IGBP1 NUP133 EIF1 PES1
EXOSC3 TOMM22 MIS12 RPS18 RFC5 POLR2E H2BC3 TRNT1 UTP25 RPL35 PSMD3 POLA2 POLR1B SF3B6 CCT8 CIAO2B XRN2 ANKLE2 U2AF1 CCT3 PDCD2 GPN1 CLP1 SDHC EEF2
EIF2S3 MYH10 RRP9 LSM7 SOD1 PGGT1B RBX1 SRSF7 USP39 LSG1 DDX21 EIF2B2 SEC13 NOL12 ZNG1A RPSA METAP1 DPH3 RBM14 DIMT1 POLR2H KARS1 SNRPD2 DUT RABL2A
EIF4E UTP15 WDHD1 TEX10 PSMD6 PMF1-BGLAP EFTUD2 PSMB1 CDC123 TXNL4B CMPK1 CDIPT ALG1L1P RFC4 PSMB5 UTP4 PRPF31 ZPR1 H2AC14 PAFAH1B1 POLR2D GNL3 GTF3C1 EIF3B LUC7L3
SPCS3 RPL22L1 RAC1 GGTLC2 POP1 RINT1 TUBB CTCF URB2 CCT6A TIMM10 EIF4A3 SNW1 IMP4 PRPF40A RPA1 FNTA GTF3C4 MCM3AP TAF1 RPL14 KANSL2 VPS25 GARS1 MSTO1
LYRM4 CENPM CHEK1 GRPEL1 ELOB SMC5 AAMP RPS9 WDR82 PRPF4 POLR3F C19orf53 TARS1 RPL18 RHOQ ELL RPL27 USP5 HUS1 PSMC6 RIOK2 RTCB DONSON HTATSF1 GNL3L
729574 LSM4 CINP NOPCHAP1 RNF20 HSPE1 HAUS4 KPNB1 XRCC5 NLE1 UXT ARPC4 NSA2 TUT1 TNPO3 ATP6V1C1 RPS24 LTV1 ERVW-1 PCID2 CDC26 NPM1 ISCU PRMT5 PSMD13
MAT2A SMS TPX2 PSMD11 RBM25 MCM6 RPL38 EFL1 ANAPC1 CLNS1A CDC45 CIP2A KRTAP9-4 VARS1 PPP2R1A AMD1 TXNL4A RBM22 NUDT21 IMP3 DDX10 RPF1 MVK WDR3 EIF2S1
HJURP SLC35B1 CSTF3 GTF2B RABGGTB PRPF8 MED11 MDM4 SSRP1 BUD23 CPSF2 HAUS1 RAMAC COPZ1 CDC42 PSMB2 CENPA TTC1 RBBP8 ATP6V1B2 POLR3E PSMA1 TRMT5 FCF1 POLD2
LARS1 DCTN4 COPS2 SNRNP200 CHAF1B XPR1 HYPK TAF1B NOL8 GPKOW CFAP298 RPL4 RBBP5 COPA POLR1E ELP4 NKAP SNAPC3 PCBP2 DDOST CENPN HSCB RPL22 MCM4 SNRNP25
NUDC ANAPC5 NEDD1 THG1L NPLOC4 WDR25 GTF3C5 DDX41 GRWD1 WDR1 DDX18 NRF1 RFC2 ARFRP1 BUB3 SRBD1 EIF3CL MRPL34 PWP1 WDR12 XPO1 CENPK USP37 PSMG3 SNRNP27
WARS1 RAE1 RRP1 THOC5 MED4 DDB1 POLR1C MPHOSPH10 PRC1 EXOSC2 AFG2A UBA2 DHX15 RPS10 SNRPB ADSL TICRR MED30 TUBD1 DHX37 CHCHD4 BMI1 SRSF11 NUDT4 H2BC4
CRCP ABT1 H2BC9 POLE2 PFDN2 NCAPG IPO11 CDC6 EEF1B2 POLR2L ZNHIT2 ADSS2 EIF3J DMAP1 INTS9 TUBA1B MTBP FBXO5 NOP14 TRAPPC2 SF3A2 HDAC3 TRAPPC3 LSM11 ALYREF
H3C13 RBM17 NUF2 NRDE2 POP4 NCAPG2 RMP64 UBE2C PSMB7 PDCD7 CIAPIN1 CCT7 EWSR1 RPS6 SNAPC2 INTS7 ANAPC4 RPP21 MYC EIF3I CDC37 MED6 TUBGCP4 INCENP SDE2
NVL PGD RPL35A SLC25A3 POLR1H LDHA RRAGC DDX47 CFLAR MED28 ARMC7 EIF4G2 H3C14 CDC5L SMG6 FNTB URM1 SEC61G RRM2 NSL1 LAMTOR3 GEMIN5 RNPC3 HCFC1 SF3B2
TUBA1C RPL37 KRTAP4-11 PSMA5 CIAO1 ITGAV PPIA POLR3C PABPN1 FDX2 CDC73 ALG14 DAP3 TSG101 DDX20 CIAO3 BMS1 SLC25A38 RAD1 POLE RNF113A SYS1 FARSA EIF3M SYMPK
COPS8 RPF2 NMD3 NUP160 GLRX3 VIRMA AHCY EIF2B5 GEMIN4 CRIPTO SDAD1 NUP88 ANAPC2 TRAPPC1 RPL28 OSGEP PNN RFC3 GEN1 TPI1 TUBB8 TMED10 CYCS FAM32A CHERP
SBNO1 PRPF3 NDUFC2-KCTD14 GOLGA8M USPL1 SLU7 TANGO6 NOL9 GINS4 H2AC16 THOC3 NOL10 U2SURP ADAT3 EIF3A ARCN1 URI1 ELAC2 FNBP4 TOP1 CTR9 LETM1 TRIP13 RPLP0 RAD51C
TXN NOC2L DHFR2 SHQ1 RHEB TUBE1 BTBD7 CHMP4B PRPF38B EXOC3 ATP6V1G1 CCNA2 NUBP1 PCBP1 BRF1 UBE2N CSNK2B COPE PPIL4 DSCR4 GEMIN2 BCLAF1 AATF LCE2A ZRSR2
ATP2A2 ZCCHC9 FIP1L1 PUM3 MRPS10 MFN2 SMNDC1 INTS4 WDR55 TRAPPC8 GABPA ABCF1 SKA1 SAP18 SRRT RPP14 MED31 NOB1 GLRX5 ICE1 SMC1A SCFD1 YAE1 NAPA SF3A1
TIMM13 SLC39A7 PPP1R7 SKA3 UBA1 RRP7A ELOC DEFB103A NDUFAB1 PPM1D TIMELESS CWC22 DHX9 MCPH1 PPP1R8 WDR70 ORC1 TMEM258 KRTAP4-2 EIF3C NUBP2 TAF10 STX18 ELP3 RIOK1
DCTN5 TRAPPC11 COPS6 KRTAP5-6 DDX5 ATP6V1E1 NGDN GEMIN8 URB1 BCCIP HSPD1 SNAPC1 ACTR3 VTI1B HAUS3 TFIP11 MTREX RPS19BP1 NHP2 BNIP1 ATRIP KRTAP21-1 PISD TOMM40 GFPT1
NDOR1 DPY30 POP7 THOC7 SMC6 LCE1F SLBP DCTN3 PDCD5 HAUS7 ATP6V1H HAUS6 RMP24 ILF2 TTC4 GTF2H2C SNAPC4 TUBGCP5 BUB1B GOLGA6A UBB CTU2 WDR36 AFG2B PABPC1
CCT5 BRF2 WAC IFITM3 NOP9 KCTD10 PSMC1 DNAJC17 SGO1 RPL24 MTOR NOP10 TRAPPC5 AIRIM NOL7 ELMO2 SSB DCTN2 KRTAP5-8 DNTTIP2 POMP PYROXD1 TCOF1 SEM1 SDHB
VPS35 DCTN6 ATP5MG GEMIN7 DLD NCAPH2 RPE VCX INTS3 EBNA1BP2 CRKL POLR2I CENPC AQR CRCT1 MRPL49 MCRS1 TMA16 PARD3 TMEM183A RBBP6 POT1 EXOSC9 NCAPD3 NELFCD
RARS1 GNL2 SKIC8 MCM3 DNLZ COXFA4 PFDN5 RBM19 RAD51 CUL3 AHCTF1 TAF12 CYRIB SETD1A HAUS5 RACGAP1 RRAGA SRCAP FDX1 GNB1L PHAX ETF1 DPAGT1 SDHD KRR1
MRPL46 PSMA4 DDX23 RTEL1 F8A3 NOM1 GEMIN6 PNPT1 UMPS GTF2A1 PNO1 SNRNP70 HNRNPH1 DDX27 ACO2 EXOSC5 DHX16 GTF2H3 ZNF622 COPG1 TRA2B CENPW IKBKG TELO2 ESS2
SYF2 SRPRA PTK2 INTS8 PRPF39 CHMP6 NAA25 SRFBP1 YWHAZ RNF31 TUBGCP3 DDX11 TRRAP UQCRFS1 RMI1 AFG3L2 RELA DDX56 ACTR6 LCE2C ENY2 EIF5 ATP6AP2 PIGY TAF1C
NUP85 LIN9 KRTAP5-11 EED NUFIP1 FAM50A MRPL36 TUBG1 RPL7L1 AKIRIN2 MYL6 INS ELP2 WDR5 NELFA ALG11 ERCC2 TAF7 DNAJC9 SUDS3 MAP1LC3B ILK ATXN10 NDUFB9 PPM1G
NDC80 NCAPH ATF4 CSK VHL SAP30BP ATP6V1D CCDC86 H2AC15 ATP1A1 RPS25 MYBBP1A THAP1 TSR1 CCT2 NAMPT ARPP19 SRP72 CDK11A TEDC1 XRCC2 DDX46 MAP3K7 MAX CTNNBL1
KRTAP9-2 FBL BTF3 PRR13 PLGLB2 PDRG1 DNAJA3 PSMD1 COG3 ANKRD36 VCF2 LCE1A H2BC13 EXOSC8 GAK BANF1 MRPL17 LIN52 OIP5 PA2G4 PLRG1 NOL11 KRTAP10-4 ZWILCH H2AC17
RNGTT SRP9 DHFR TSEN2 QRSL1 DBF4 KTI12 RAD17 PELP1 ILF3 HAUS2 DNMT1 DYNC1H1 NDUFB7 TLK2 RFT1 H2BC11 INTS2 ZNF207 NOLC1 PCF11 SAMM50 KRTAP9-6 PSMD14 RBMX2
MED21 TRIM49D1 SKA2 TAF13 UBR4 KNTC1 SLC25A26 RTTN ZNG1C LGALS9 NUP214 EIF5A APEX2 VCX2 RASA4 CDT1 NDUFAF1 OSBP NSMCE2 CCAR1 TIMM44 PGAM4 GCSH KRTAP5-1 SMC2
MED27 UTP14A YARS2 ETFRF1 FAM25A H2BC6 CHCHD3 ZNF285 SRP68 CACTIN MRPS21 THAP5 HMGCR RPAP3 POLR2M NDUFB3 TIMCC MARS2 USB1 WDR89 FKBP1A DHX33 ZNF574 ACTG1 EIF3E
YWHAE ZNHIT3 SMC3 POTEM RRP15 EXOSC7 HEATR3 USP10 RPN2 TUBGCP6 EIF2S2 PDCD11 USP36 MDM2 COX17 PRAC1 SNRPC ZNF705D ZNF730 HIGD2A CCDC12 MED9 PRIM1 CHAF1A PIK3R4
PRB4 SPRR1B KIDINS220 ZNF335 POTEI XPOT POLR1A ABRAXAS1 PINX1 BZW1 DUXA PPP1CB DEFB103B
